Set: JAK3
Species: Homo sapiens
Database: Harmonizome dataset CM4AI KOLF21J CRISPRi Gene Perturbation Atlas
Description: Janus kinase 3. The protein encoded by this gene is a member of the Janus kinase (JAK) family of tyrosine kinases involved in cytokine receptor-mediated intracellular signal transduction. It is predominantly expressed in immune cells and transduces a signal in response to its activation via tyrosine phosphorylation by interleukin receptors. Mutations in this gene are associated with autosomal SCID (severe combined immunodeficiency disease). [provided by RefSeq, Jul 2008] (NCBI Entrez Gene Database, 3718)
Set type: gene perturbation
Association: gene-gene perturbation associations by differential expression of gene A following perturbation of gene B
Measurement: gene expression by RNA-seq

Increased expression (215):
TMEM212, TRIM15, UGT1A6, EPPIN, UNC13C, LRRC14B, ADTRP, SH2D6, PROB1, WT1, LRRC53, BTC, KLRK1, CST11, ZNF285, ZACN, LRRD1, SLC6A1, CARD14, FGD2, USP26, CHRND, NPPC, FAM90A1, SULT1A4,
DIRAS2, PRDM12, LGALS9, CPLX1, ZAP70, TMC3, ATP1A4, MYL2, LOC105378220, HES2, EPHB3, MPO, VSX1, DIRAS3, TNFSF13, ARSF, RFPL3, CXCL2, NOTUM, ADAT3, S100A1, OR5V1, BHMT2, PANO1, GPR75,
SPMAP1, CBLIF, GK3, FAM237B, GON7, PNMA8B, SQOR, PHF24, SEPTIN14, DDC, SOHLH1, DNAAF8, AJM1, SPMIP10, TEKTL1, GNG14, C1orf232, ACP7, SMIM31, LY6L, FNDC11, MPIG6B, SPACDR, PNLIPRP3, FIMP1,
RSPH4A, MYH15, TMEM235, PSAPL1, FCGR2B, C3orf80, CD48, MTNR1B, OR2A1, ISM2, MS4A6E, LECT2, CCR3, MUSTN1, BLM, ARMCX5-GPRASP2, C15orf62, GATA1, SOAT2, LRRC73, VCX3A, C7orf57, UTS2, CFHR4, STAB1,
S100Z, CYSLTR1, GLOD5, CDHR5, EMX2, KAZALD1, SPO11, CCDC27, TBXA2R, MAT2A, GSTT2B, ZNF541, FBXO39, GP1BB, CCDC154, GLYATL3, NIM1K, CLIC3, F10, OXGR1, OPRK1, C2CD4D, CCDC179, RRH, CD27,
CDH22, ADAP1, CITED4, CNGB1, STRC, GOLGA8J, CFP, ART1, IBSP, CA5A, CTSS, CYP26B1, FBXO40, SST, SPATA9, TBX1, PTPN20, SMIM17, CLEC9A, FCRLB, ITGAD, SGCA, VTCN1, APOL3, IFNK,
TMEM86B, CHAT, IRX1, TUBAL3, PGM5, BCL2L15, KCNK15, CLNK, STOML3, RBP4, NPR3, FAM81B, PCDHGA11, ABCA10, TBC1D28, PRSS57, CHRFAM7A, PMP2, BATF2, HSF4, KRT17, SLC40A1, DYTN, SPRN, HS3ST6,
MAGEB17, DCDC1, MYRIP, LRRC56, CSNK2B, HSPA4L, TUBGCP5, OXNAD1, SNX14, ZNF431, CALN1, TMEM143, MTUS2, WDR27, CHD8, TCTA, ZBED8, KCNK17, C11orf86, TMEM45B, PLCD1, ADCY2, SENP1, INSM1, JRK,
RBMS2, ZNF121, SLC6A15, NOP14, CIPC, CREB3L2, HERC2, GPR75-ASB3, B4GALT2, ZNF283, EIF4EBP3, SSBP3, CCDC33, MEN1, MOB3A

Decreased expression (99):
- PPIP5K2 (diphosphoinositol pentakisphosphate kinase 2)
- F7 (coagulation factor VII)
- NFIC (nuclear factor I C)
- CCL25 (C-C motif chemokine ligand 25)
- LOX (lysyl oxidase)
- ACOX2 (acyl-CoA oxidase 2)
- THPO (thrombopoietin)
- CIMAP2 (ciliary microtubule associated protein 2)
- TNRC18 (trinucleotide repeat containing 18)
- ARHGEF38 (Rho guanine nucleotide exchange factor 38)
- WHAMM (WASP homolog associated with actin, golgi membranes and microtubules)
- PGLYRP1 (peptidoglycan recognition protein 1)
- LAMP5 (lysosome associated membrane protein 5)
- NPIPB8 (nuclear pore complex interacting protein family member B8)
- ANXA9 (annexin A9)
- MAFA (MAF bZIP transcription factor A)
- MTHFD2 (methylenetetrahydrofolate dehydrogenase (NADP+ dependent) 2, methenyltetrahydrofolate cyclohydrolase)
- SLC49A3 (solute carrier family 49 member 3)
- ZNF491 (zinc finger protein 491)
- BCL2L10 (BCL2 like 10)
- TUBB1 (tubulin beta 1 class VI)
- ANKRD42-DT (ANKRD42 divergent transcript)
- CCNI2 (cyclin I family member 2)
- RXFP2 (relaxin family peptide receptor 2)
- SPATA31H1 (SPATA31 subfamily H member 1)
- TMEM255A (transmembrane protein 255A)
- AKR7A3 (aldo-keto reductase family 7 member A3)
- BHLHA15 (basic helix-loop-helix family member a15)
- XCL1 (X-C motif chemokine ligand 1)
- MEI1 (meiotic double-stranded break formation protein 1)
- ISL1 (ISL LIM homeobox 1)
- TNFRSF25 (TNF receptor superfamily member 25)
- TUBB8 (tubulin beta 8 class VIII)
- DUSP12 (dual specificity phosphatase 12)
- VIL1 (villin 1)
- MRPL48 (mitochondrial ribosomal protein L48)
- DRC3 (dynein regulatory complex subunit 3)
- MTF2 (metal response element binding transcription factor 2)
- TSN (translin)
- GET1 (guided entry of tail-anchored proteins factor 1)
- ANGPT4 (angiopoietin 4)
- CCHCR1 (coiled-coil alpha-helical rod protein 1)
- CMTM6 (CKLF like MARVEL transmembrane domain containing 6)
- KLHL21 (kelch like family member 21)
- TFDP1 (transcription factor Dp-1)
- IFRD1 (interferon related developmental regulator 1)
- LYPLA1 (lysophospholipase 1)
- CD164 (CD164 molecule)
- CENPW (centromere protein W)
- POU3F4 (POU class 3 homeobox 4)
- CYP20A1 (cytochrome P450 family 20 subfamily A member 1)
- TIA1 (TIA1 cytotoxic granule associated RNA binding protein)
- ANAPC4 (anaphase promoting complex subunit 4)
- CHIC1 (cysteine rich hydrophobic domain 1)
- MT1G (metallothionein 1G)
- SUCLG1 (succinate-CoA ligase GDP/ADP-forming subunit alpha)
- ACY1 (aminoacylase 1)
- CRIPT (CXXC repeat containing interactor of PDZ3 domain)
- RARRES1 (retinoic acid receptor responder 1)
- SLC5A4 (solute carrier family 5 member 4)
- SOX21 (SRY-box transcription factor 21)
- TOR4A (torsin family 4 member A)
- ZCCHC10 (zinc finger CCHC-type containing 10)
- HDAC1 (histone deacetylase 1)
- CCDC134 (coiled-coil domain containing 134)
- PABPC1 (poly(A) binding protein cytoplasmic 1)
- FOXH1 (forkhead box H1)
- ZNF547 (zinc finger protein 547)
- FAM133B (family with sequence similarity 133 member B)
- RND3 (Rho family GTPase 3)
- PPP2R1A (protein phosphatase 2 scaffold subunit Aalpha)
- IGFBP2 (insulin like growth factor binding protein 2)
- AP3M1 (adaptor related protein complex 3 subunit mu 1)
- ZNF22 (zinc finger protein 22)
- DDX28 (DEAD-box helicase 28)
- GNAO1 (G protein subunit alpha o1)
- SLC27A1 (solute carrier family 27 member 1)
- TRAF5 (TNF receptor associated factor 5)
- SGK1 (serum/glucocorticoid regulated kinase 1)
- TCEAL5 (transcription elongation factor A like 5)
- ZNF69 (zinc finger protein 69)
- GOLM1 (golgi membrane protein 1)
- SNRNP48 (small nuclear ribonucleoprotein U11/U12 subunit 48)
- PCF11 (PCF11 cleavage and polyadenylation factor subunit)
- ANKH (ANKH inorganic pyrophosphate transport regulator)
- RPL38 (ribosomal protein L38)
- H3C7 (H3 clustered histone 7)
- UXT (ubiquitously expressed prefoldin like chaperone)
- ALPL (alkaline phosphatase, biomineralization associated)
- SMIM14 (small integral membrane protein 14)
- SOX5 (SRY-box transcription factor 5)
- NUP37 (nucleoporin 37)
- RAB3IP (RAB3A interacting protein)
- FSTL1 (follistatin like 1)
- METTL6 (methyltransferase 6, tRNA N3-cytidine)
- RNFT1 (ring finger protein, transmembrane 1)
- C1orf167 (chromosome 1 open reading frame 167)
- SCUBE2 (signal peptide, CUB domain and EGF like domain containing 2)
- KCTD16 (potassium channel tetramerization domain containing 16)
